# BRD-K66089377

Organism: Homo sapiens
Source: Harmonizome dataset LINCS L1000 CMAP Chemical Perturbation Consensus Signatures
Set type: small molecule perturbation
Association: gene-small molecule associations by differential expression of gene following small molecule perturbation
Measurement: gene expression by L1000 assay

Increased expression (222):
DNAJB12, CKAP2, INTS6, AURKA, SMC4, ZBED1, STEAP1, SRSF3, CROT, THBS4, CSE1L, ZNF189, PALS1, RAPGEF2, CREBBP, C5orf22, KIF11, QRICH1, FAM111A, MEIS2, ZFP64, SP2, NUDT4, CEP57, RACGAP1,
XPO1, HSPA1L, MORF4L1, EPHX3, RAP1B, BRCA1, PPM1B, PANK2, HCLS1, DOLPP1, MON2, BORA, PSPC1, DOP1A, ZWILCH, CDC14B, CSTF3, CMAS, PF4, RASSF8, PNPLA4, LTN1, HMG20A, UBE2C, TAF2,
DYRK1A, NAA16, SPOP, TMEM184C, ZBTB5, GZMH, MLLT3, LRRC15, RNF6, POLR1D, PARP2, USP32, ZMPSTE24, TAB2, HECA, C1QTNF3, ATMIN, ZNF143, USP1, ZHX2, COL5A2, GAPVD1, PSORS1C2, MCMBP, CEP76,
LBR, NDC80, SMAD2, ZNF8, LARS1, TBL2, MAP2K4, PPBP, GRSF1, SPOCK1, STIL, EML1, CARD8, ZNF112, UBAP2, RRM2, KIF18A, TOGARAM1, TCF7L2, HMMR, DONSON, BIRC2, KIF18B, ITGAM, GPR4,
AFG2B, UPF3A, TSNAX, CEP192, ORC5, TXNL1, RAD54B, CASP7, MLH3, CEP68, VRK1, CDK17, TUBGCP3, ZNF271P, SNW1, HOXD9, PAGE4, PDE10A, APTX, SFPQ, BEST1, ALKBH1, G3BP1, SORBS1, TRMT1L,
SPATS2, DAPK1, UGGT2, SLC35D2, PPP1CC, SNAP23, TTC27, CTCF, PRDM10, AKAP10, ALDH3A2, WBP11, ZNF266, FECH, ZNF140, PRSS23, NT5C2, DEPDC1, SETDB1, DHX15, USP22, UNC45A, PRDM1, ZFAND1, DMTF1,
BRD1, HJURP, GALNT1, PRKRIP1, ARHGEF12, UPK3A, TLE4, BMP2K, ISCA1, OTUD4, DYNC2H1, BRD8, ZNF177, MAPK1IP1L, UPF3B, MTMR9, NUP155, ZC3H4, NANOG, FKBP11, BRD3, BARD1, KHDRBS1, ITGA2B, VAPA,
RUNDC3B, KCMF1, ST7, HNRNPR, MRFAP1L1, RDH11, ABCE1, AKAP7, ROBO1, MME, ANKRD28, RFC3, XPO7, SEC11A, PSMA4, CEP55, ADGRG6, CDK8, MTIF2, CDC73, PPM1D, RNF111, SPAG1, NEK4, MIA3,
PDSS2, UTP20, DYNC1LI1, CRLF3, PTS, RORA, THAP10, SETD2, TSKS, TMPO, PLXNC1, MPDZ, CILP, PUDP, TAL1, YTHDC1, EXO1, LANCL2, CACNA2D3, ADGRG2, DENR, BLTP3B

Decreased expression (199):
BDH1, PTPN1, S100A6, BHLHE40, P2RX5, OTUB1, PLP2, CXCR5, DEFA6, PCDHGB6, CTSZ, MEP1B, APH1A, PITPNM1, IER3, NOS3, CIB1, NHERF1, TNFAIP1, SPTLC2, ETS2, BAALC, CDK5, CCND3, TSPO,
FANCA, DSP, ASCL1, HNRNPA0, PRSS12, KDM5B, PLEKHO1, NR0B2, TCN2, FXYD6, YIF1A, HS3ST2, FAM131A, CRYZ, SELL, TCEA2, ACAP1, UNC93B1, UBXN7, MGLL, CAPG, CUL9, PDPR, NCBP2, ZNF787,
GABRD, STX1A, COLGALT2, FAM107A, CLEC4M, CORO1B, DUSP6, COLEC11, TESK1, LILRB5, MSTN, COG4, CCR6, MVP, KIAA0040, SLC29A2, IFNA7, KATNB1, LGALS1, APOE, LRRC31, COX8A, C2CD2L, EMID1, ARL4C,
VIM, DIS3, MGP, GSN, RGL2, RRP8, GAS6, RAB5C, HPCAL1, CD82, CCDC22, IGFBP2, NTRK2, DIRAS2, DCAF1, SLC2A4RG, ARRB1, CD22, SELENOW, SCGB1D1, EMD, SAA3P, GDF11, ZNF672, TMEM120B,
KYAT1, CBLN1, APOBEC1, ACE, RTL8C, EFCAB14, SEPTIN9, KCNH2, MSX1, PRODH, DDAH2, FLOT2, CIITA, LGALS3, CDK20, CYP1A2, ARAP1, SCD5, PBXIP1, RALGDS, ABCA7, KCNG1, TNS2, DHCR7, GALNT7,
TAFAZZIN, PRKCD, FCHO1, GPA33, SYNGR2, CIAO2B, TSPAN3, MIR9-1HG, SUSD4, TRIM31, GGTLC1, RAC2, LIF, GSTP1, LRP5, HAUS5, NDUFB2, TUFM, CALR, ORAI2, CHMP2A, KCTD20, SLC2A6, FLNA, COL4A3,
GSTM4, GSR, SLC8A2, MRAP, CORO2A, EXOC2, SPARCL1, EHBP1L1, GNG12, CD63, MPST, CD1A, PLXNA3, TMC6, NXPH4, RGS3, SLC10A2, ACTR1B, VEGFB, INPPL1, HS3ST3B1, EPHB1, MAPKAPK2, TRPC4AP, PRR14,
SH2D3C, GFI1, EMILIN2, CR2, ADAM5, IL16, PADI4, SFSWAP, IGFBP5, IFNA16, KRT19, RHBDF2, TAF10, CD72, MECR, MRC2, HABP2, MSRB2, GNG4, ICAM3, ADAM15, PFKFB4, SZRD1, PI4KA
